# CPC009 HEPG2 6H-BRD-K10114046-10.0

Organism: Homo sapiens
Source: Enrichr library LINCS L1000 Chem Pert
Set type: genes differentially expressed after treatment with a drug or compound
Resource: https://clue.io/

Up-regulated or higher (62):
AAK1 ABHD6 ADAMTS7 ADGRL4 ALMS1 ALOX5AP AMPD1 AQP1 ARID1A ARIH1 ATP6V0A1 ATXN2L BCLAF1 BLVRB C1orf35 CALU CARMIL1 CCKAR CCL25 CCNB1 CDC40 CHD8 COQ8A CRBN CTRL
CYLD CYP51A1 DKK3 DLEC1 FBXL12 FDFT1 FGF5 FLJ42627 GGTLC1 GRM5 H4C4 HACD3 HTR5A IFNGR1 IL16 IQSEC3 KIF5C LAP3 NFKBIE NOSIP NPR2 NPTN PMS2P3 PRAMEF11 PSMB5
PTPRF RAC2 RIPOR1 SH3BP5 SLC27A3 SLC5A6 SMNDC1 SPAG7 TBC1D1 UTP14A WFDC8 ZWILCH

Down-regulated or lower (63):
CLCNKB, CASP6, ISL1, ZNF93, CENPC, ABL2, ZNHIT1, CD68, ZRSR2, CLEC7A, BBS7, UBR5, ZYX, NR2E3, EPS8L1, RFC2, NMT1, HROB, PCOLCE2, EGFR, PPP1R14B, DTL, PPP1R17, EHD1, CAPN1,
CLEC16A, KPLCE, CYREN, ZZEF1, DAXX, CTTN, ANKMY1, FAT1, POLR1HASP, CASP10, PVR, GNAQ, APC2, PVALB, LMX1B, HFE, SGF29, ATP5PO, ADK, ZPBP, ATXN7L1, RPN1, DPM3, DDR1, HSPH1,
GPAA1, KXD1, DDX27, DHRS7, DDX19A, MELK, GNPDA1, C3, GATA3, CCND3, IL1B, ZZZ3, EML3
